Gene list: GSE210476 2 V 7 RUTAECARPINE HUMAN
Species: Homo sapiens
Database: Enrichr library RummaGEO DrugPerturbations 2025
Study: GSE210476
Set type: genes differentially expressed after treatment with a drug or compound
Resource: https://rummageo.com/

Up-regulated or higher (397):
SLC12A8 DIAPH1 CLN8 LCORL ZFYVE19 FITM1 SSMEM1 ENG NOA1 ARIH2 KLHDC2 SLC16A6 CXXC1 POLD1 METTL21A ELP3 LIN7B EIF4E2 CNNM2 PPBP ACP5 APPL2 VDR NAT9 DNMT1
MPHOSPH8 TBC1D23 PPP6R1 KLK2 CYP1B1 ELAC1 C2CD3 SLC16A3 KLHDC3 CEBPA TDRD6 ATAD2B MARF1 BICRAL HMG20A ZFP2 TMEM209 DOK3 GTF2E1 IL17RA THYN1 JARID2 USP20 ACE MYL5
DCAF7 MRFAP1L1 TMEM167B SLC20A2 VASH1 ZNF397 CASP9 RFX2 CMAS SLC46A2 RHBDD2 SH3TC1 PPP1R14B EGR2 AGXT KRT1 ZNF552 MIS18BP1 PHLDA1 CHKA IRS2 PNPLA6 EAPP CNGB1 CRB1
ANXA11 LMO3 ZBED5 TBC1D24 IL36B FAM20C LRPAP1 WDR81 LOXL4 ZNF302 PER2 DPP9 LHFPL2 SLC7A8 RIOX2 ZNF511 ATXN1 MZF1 ARL3 PSME3IP1 DEPDC5 TRIM8 ABHD6 DPH1 SMOX
BTNL8 BMP8A MLLT10 CRIM1 S1PR2 CFAP298 EP300 CDPF1 C1RL STON1 PHGDH TNRC6B BRICD5 SUPT20H TWF2 AVPI1 TBC1D3I CXCL5 RXRB ERLIN1 FCHO1 CEP192 CACNA1G EPX ZNF652
TMCO4 PPP1CA KNSTRN RMND5A NCLN TRERF1 WRNIP1 EMSY SPAST ABCC3 NAB2 CARD10 IL38 FCAR HAUS8 ZBTB44 USP26 IGF1R ZZEF1 C3orf62 SAFB2 GATAD1 ITGB7 EML5 ZNF776
DMAC2 PAQR4 XRCC1 KCTD13 TIMM44 DSC3 GPR68 ZNF280D PROC RNF44 C6orf136 TRAPPC14 USP4 GORASP1 TMEM198 LOXL3 SLC7A11 TUBG1 DPYSL3 LDLRAD2 AIFM2 ZNF740 FBXL20 LDB2 NIBAN2
KLF2 NFX1 ZNF512 AKAP1 SLC39A7 NUDT5 ZNF75A ABCB6 SLC26A6 PRMT9 YPEL4 MEA1 HBEGF HGH1 ING4 PFDN6 SAFB SMARCD2 TDP1 ZFP62 TMEM216 MORC2 COPS7A BANF1 PLAU
NUP37 ZNF75D CHTF8 UXT SPIN4 SRRM3 STYXL1 COMMD3-BMI1 NIF3L1 BRD3 CD226 C14orf119 ADGRG5 TACSTD2 RTF2 CIZ1 ZFP64 PAGR1 BARX1 P3H1 ZNF34 DBF4 MRPS18B ASPH ZNF844
HYAL2 CD300LB ZRANB1 LRTM2 FHOD1 ZMYM3 ATP1B2 POLRMT ISY1-RAB43 YAF2 KDM2B UVSSA SETDB2 RARA DNASE1 PKM MDC1 TGFA ZNF236 ABHD11 TMEM86A GBA2 KCTD7 ENDOG CACYBP
CTNNAL1 C10orf143 CAMKK1 INSR IL3RA CCNE1 LNX2 SNAPC2 UBTF DHRS3 PTPDC1 RBM4B KRI1 FAM13A SPPL2A TALDO1 IFFO1 SLC3A2 XPO7 GRK2 TUBA4A STAMBP EEF1AKMT4 PDLIM7 CCDC61
RARG ZNF112 RCBTB2 STARD7 AGFG2 ZSCAN5A CASP2 NVL C9orf78 COA4 CHCHD4 ENO1 AP4B1 R3HDM2 NCAM1 ARHGAP19 DSN1 CREB5 INTS1 ASB13 BAIAP2 PCNT HSBP1 CNNM3 APMAP
PRDM7 MAP3K2 INPP4A ZNF74 UBL4A AURKA RSAD1 TMEM53 REPS1 CTCF H2AC19 NR2C2 FMC1-LUC7L2 NCBP3 KLF16 SIPA1L2 LEAP2 TAS2R4 KCTD1 JADE1 EEPD1 ELOF1 UBIAD1 ITGA11 NCAPD2
VDAC2 SSBP4 COL26A1 ACVR1 RCHY1 NQO1 ANKRD44 GLE1 KHDC4 CXCR5 ZBTB14 GARRE1 KIAA0513 TFCP2 NPRL2 CNMD CRIPT ZNF10 INTS9 CNOT10 NUDT22 KLHL21 FAM53B PPIL2 GDNF
SKI ZBTB48 ESRRA NFATC3 COPS7B ZNF736 DNTTIP1 CCNI CHAF1A SNAI3 RSKR POLM FRAT1 ZNF174 CDK19 TCHP SNRNP48 ELP2 INPP5B WDR91 CDK5RAP1 SPOP XYLT1 RNF166 NR2C2AP
PPM1M KAT6B TSHZ1 EIF2B1 SLC6A6 ZBTB1 MCRS1 MTFR1L PDPK1 CEP76 VIPAS39 ESAM PPP2R5D TOP3B POLR1A ZKSCAN7 MCOLN1 CYTH4 LIX1L ACIN1 FKBP2 ERCC5

Down-regulated or lower (412):
GMEB1, ZNF841, CCSER2, CYP4F8, PLAC8, MANSC4, DLL4, OAT, NOXA1, SGTB, PLXNC1, ACSL1, SPATA13, XPNPEP2, RRAGC, RAPGEF2, YME1L1, LILRA5, RLF, APOL6, HPGD, KRT36, USP29, CHD8, POLR3C,
CYP2B6, ICAM1, ATP8B1, PI4K2B, CRYL1, LDHB, TTBK1, PTX3, EIF1, SPAG1, MARCHF5, COL25A1, CCNG1, TWF1, VWA7, COMMD1, FIBCD1, DPEP2, GYPC, SSTR2, OR5T2, CPLANE1, PTPN1, CYLD, CELA1,
PLAGL2, CDKL5, THTPA, TPD52, ADIRF, MED27, PATL1, OXTR, UBA6, RBM34, PIM2, PALM2AKAP2, TBATA, RAP2C, FSD1L, P2RX7, SLC12A5, MEFV, NPTXR, SMTN, PTP4A1, CRACD, SLC25A28, PPP2CB, B4GALT5,
PRKCE, DCP1A, NLRC5, TJP1, PEX26, NPPC, GNAS, IL7, ARMCX3, B4GALT1, CSRNP2, PGM1, LARP4B, BATF3, PKIG, TNFSF9, KPNA2, ZNF737, SRP19, CDKN1C, C19orf38, GKN1, LDAF1, TIFA, TRIM25,
ALDH1A1, RNF11, SNN, TLK2, LRP12, USP24, SNX20, PRP4K, DENND5A, PDE11A, APOO, FMN1, SAT2, RRN3, PLEK, PCDH15, CACNG2, EDEM1, SFT2D2, GCH1, PTGS2, GAB2, LIG4, EHD1, MZT2A,
AIG1, CYP21A2, SNRPN, QPCT, ZNF277, OBSL1, CCNC, NAMPT, CSNK1G1, IL15RA, SYN2, LHPP, PSMA4, FUT4, NKAPD1, ANO5, ATP6V0D2, TMEM178A, STK26, PLB1, BCL2L1, CHORDC1, CCDC50, CIBAR1, TUBB2A,
PCDHGB7, FAM107B, MMP25, DYNC1H1, SNIP1, SLAMF1, ECPAS, SLC11A2, SRGAP2B, GNAI3, ADPRS, RAB8B, HSPA12B, ARTN, NIPAL2, LIN9, TNIP3, SAMTOR, BRAF, ZNF496, MISO1, TICAM1, GALNT11, NAGK, KCNA3,
TRAPPC6A, TFG, UAP1, ESD, SSR4, UBE2F, NACAD, GSG1, GSTM4, FRMD7, TNFAIP6, RAI1, TREML2, TRIM56, DEPTOR, ETV3L, SPIC, BLOC1S3, PRPF3, GNA13, DERL1, KRR1, AMIGO2, PVR, ITGA3,
ATF7IP2, FAM171A1, CDK17, SAR1A, BIN2, SDC3, ZC3HAV1, SOCS3, TRAF1, PRMT2IP, FTCDNL1, CYTH3, CDC42SE2, UBE2Q2, DHRS7, CEBPD, GBP7, TPTEP2-CSNK1E, MFN1, LYN, ARL8B, KCNJ1, FFAR2, ZNF618, CNTNAP5,
MCTP1, PEAK1, RNLS, SCAMP5, HSPA1A, RIPK2, FASN, HNRNPC, SMARCA1, NFAT5, B3GNT7, ERC2, TMEM63B, SCUBE3, ZBTB38, CRK, RNF19B, PFKM, FBXO42, NYAP1, ADRA1B, H4C15, JAG1, BPHL, BDH2,
LAMB4, HAAO, SYTL3, ARHGAP8, HIF1A, LBHD2, RAP1B, IL23A, B3GNT2, PSMA6, ZHX2, AP1S3, AADAT, MGMT, HCST, ARMCX6, PPA1, GLO1, TMEM237, REL, CDC42SE1, ABI1, INSC, RHOH, LIMK2,
PFKFB3, CCL4L2, TRIP10, CPA6, MACC1, MTCH1, PDGFRL, MYO10, CCL20, ZDHHC11B, RAD51B, TMEM41B, SERPINI1, MFSD2A, WARS1, NBEAL1, STK17A, PLAA, ABTB2, MTARC2, CLIC4, ZC3H12A, SMIM22, CYP7B1, SEPTIN11,
CMBL, PRPH2, PDHX, SMG7, TNFRSF9, SLC2A5, FZD5, TAGAP, BCL11A, SLC29A2, ADAM33, PITPNB, IVNS1ABP, POC1B, APBB2, FMO1, DSTYK, VPS13A, CSF3R, BTN1A1, JAZF1, ZDHHC9, SAA2, ELF4, PTK2B,
MARK3, GBP2, EZR, IL18, INO80C, FBXO34, TSLP, STARD4, TRAF3IP2, LITAF, TLR7, ANGPT4, BIRC2, EMX2, TCTN1, CCL3, TMED7-TICAM2, HIVEP2, TBC1D9, C2orf76, MAMLD1, CCRL2, KPNA1, GRB10, PGAP1,
DYNLT3, CPE, BIRC7, ZFYVE26, PANX1, MTHFD2, MT1A, MAML2, RBBP6, DST, SPARC, ATP2B1, SESTD1, NFIX, TNFSF15, PAQR8, EPS15, ARHGAP31, LIFR, MAN2B2, XBP1, EPHX4, RASSF3, PNPT1, IL12B,
TP53INP2, CD274, USP12, EIF1B, SLC8A2, CD44, NFKBIZ, HMGCS1, BCL2, GCGR, NOCT, RNF115, CAPSL, ZC3H12C, MINDY3, STAT5A, KIFAP3, STBD1, STIMATE, CD48, ARF6, MAIP1, ELOVL5, FCAMR, TMPRSS5,
NT5M, NFKB2, RBMXL1, CASZ1, ITPRIPL2, CCL4, TNFAIP2, TDRD9, CFAP61, L3MBTL4, SERPINB6, UBXN2A
